FGFR3
Homo sapiens, Harmonizome dataset LINCS L1000 CMAP CRISPR Knockout Consensus Signatures

fibroblast growth factor receptor 3. This gene encodes a member of the fibroblast growth factor receptor (FGFR) family, with its amino acid sequence being highly conserved between members and among divergent species. FGFR family members differ from one another in their ligand affinities and tissue distribution. A full-length representative protein would consist of an extracellular region, composed of three immunoglobulin-like domains, a single hydrophobic membrane-spanning segment and a cytoplasmic tyrosine kinase domain. The extracellular portion of the protein interacts with fibroblast growth factors, setting in motion a cascade of downstream signals, ultimately influencing mitogenesis and differentiation. This particular family member binds acidic and basic fibroblast growth hormone and plays a role in bone development and maintenance. Mutations in this gene lead to craniosynostosis and multiple types of skeletal dysplasia. Three alternatively spliced transcript variants that encode different protein isoforms have been described. [provided by RefSeq, Jul 2009] (NCBI Entrez Gene Database, 2261)

Link: https://ncbi.nlm.nih.gov/gene/2261
Set type: gene perturbation
Association: gene-gene associations by differential expression of gene A following perturbation of gene B
Measurement: gene expression by L1000 assay

Increased expression (250):
TIMM22, HSPB1, CXCL8, TNNT1, KLK10, GNAS, RGCC, PRAME, TRIM29, ANXA1, SLPI, KLK11, EIF2S3, IFIT1, RRAGA, SLC2A5, ABLIM1, DAXX, DEFB1, ANXA3, MYBPC1, TREM1, MUC16, IGFBP2, SPRR3,
CXCL1, ATP6V1D, STATH, IMPDH2, PITX3, LRIG1, DNAJA1, TPM2, KRT5, UPK1B, HSPD1, OXTR, FOXG1, GRB7, HSP90AA1, MXI1, MBD2, CLDN10, ZNF395, CRABP2, BASP1, IK, DLST, PRPF4, PDE8B,
HSPA1A, SHCBP1, SYNM, BTG1, ATAD2, CHEK2, RPL14, MAL, KRT23, BAMBI, PDLIM1, WWC1, EIF5A, GRAMD2B, ANGPT2, FXR1, IL6ST, TNNC1, KRT17, PDE4B, HOMER1, ZBTB38, HSPH1, AQP3, ARPP19,
DEFA4, S100A9, PRKAA1, CD59, KRT13, RBM34, TKTL1, GJA1, TACSTD2, SAT1, BTG3, MRPS16, ZFP36L2, COG5, ITPKB, SLC7A1, TPX2, MS4A3, ZDHHC6, STOM, C14orf132, PRSS21, CNOT4, MAP1LC3B, ATP5PD,
RHCG, DOK5, SORL1, KRT81, KCNJ15, MYL6B, MTUS1, MT1F, NEBL, VSIG4, NFIL3, MT1X, ADAM10, SCEL, TNFSF10, ARMCX2, CSRP2, PLEKHA1, TBC1D1, RNASET2, AREG, EXOC5, EIF3D, CHEK1, IGF2BP3,
MT1HL1, FKBP5, CCL20, DIO2, CEACAM8, MICB, ARG1, HAL, RRAGD, CEACAM1, VWF, YBX3, SMARCA1, MAP4K4, PSAT1, GABRB1, EIF2S2, CXCL5, MMP10, ID3, TCN1, MT1G, TARBP1, MMP7, BEX3,
VDAC2, GOT1, MRPL18, IQCK, SEC14L1, RSL1D1, FABP7, ITGA6, SNCA, SOD2, DEPP1, SCD, CHN1, ARG2, DNAJC7, MVP, IFIT3, EMX2, UQCRC2, CXCL6, LITAF, HSPA2, IRS2, H1-2, LINC00623,
BCAT1, CRISP3, ABCG2, EIF3H, DAZAP2, TPM3, GALNT12, TPBG, ERP44, SLC39A4, GNA13, ELANE, FOLR1, GABRP, NOLC1, TFDP1, NUP85, EIF4B, PNMA8A, EIF2AK2, MYL2, GDI2, CHPT1, TUBA4A, CX3CL1,
PABPC3, HSP90AB1, MED6, ACTA1, KLF5, FBXO11, PI3, HERC5, IFI44, ZNF165, ZC3HAV1, AQP4, C3, CUEDC2, PRKCA, ZBED2, PDIA6, UGT2B28, SGK1, MDH1, LZTS3, WNK1, UBAP2, MEIS1, ARL3,
CRYAB, NEU1, PLK1, SP100, IFI44L, MPO, TMOD3, NPM1, LOX, SSR3, GRIA2, NXN, LCP1, RANBP9, ERGIC2, PABPC4, KLHL41, WAPL, UBE2B, MMP8, GRAMD1C, TMEM243, WDR76, TAF9B, JADE2

Decreased expression (249):
AKAP8, FRZB, FGL2, TIMP3, ADO, CXCL9, SFRP4, GZMA, AGR2, TCTA, COL14A1, AHR, JCHAIN, GSTT1, RTN1, ASPN, CD8A, CCL19, PMP22, ECM2, AEBP1, JAG1, DEGS1, SERPINF1, ZBTB20,
TAGLN, RNPS1, TPSAB1, PRF1, RCAN2, GZMK, ALDH2, TIMM13, GLS, ITGBL1, ITGA4, COL6A2, CPB1, ELN, DACT1, GZMB, GOLGA8H, ATP2A3, NVL, NKG7, GREM1, ADH1B, PTK2B, DCLK1, RAPSN,
MLPH, PLN, CMAHP, GRAMD4, KCNE4, STEAP3, DCN, NELL2, CCL5, CLEC7A, METRN, LRRC15, AZGP1, LGR4, LSM5, GNAO1, TMEM176B, TYMP, SELENBP1, LGALS2, CCL2, TRIB2, IDO1, HLA-DPA1, PDHX,
LGR5, POSTN, SCG5, FBLN1, CTSH, SLC39A8, PLXNC1, MARCHF1, TOX3, MFAP2, TARP, LST1, TFF3, AIM2, DYNLL1, CILP, GBP1, VPS13C, COMP, PHACTR2, CD300A, FGF13, LAMP5, CXCL11, DPM3,
CHRDL1, CST3, PFDN4, MYO1F, SKIC2, EFHD2, FASN, BTK, FBXO2, THBS2, ATP13A3, TSPAN13, CCL4, CHI3L1, EGR2, HMGCS1, PRKAR2B, EML3, DSE, COL9A2, G0S2, PLD3, HLA-DQA1, COL16A1, CLEC4A,
LRFN4, CCL8, EXT1, NDNF, SPTSSA, BGN, ALDH3A2, RNF19B, GATA6, FLRT3, GCH1, CEL, ABCA2, C3orf52, APOC1, PPIP5K2, MCOLN1, NID2, KCND3, PLAAT4, COL10A1, SMAD7, COL3A1, SERINC5, BAHCC1,
SC5D, GNLY, PLEKHM1, CDC34, CEP15, RARRES2, ADCY7, CACNA2D2, ATP6V0E2, CD320, GNG11, FCER1G, NSMF, DHDDS, CTSK, STS, EPS15, CD36, ANGEL2, AMIGO2, GAL, QSOX1, SERPINA1, LSR, DPY19L1,
ABCA8, CCR2, TMEM158, AURKB, SLC20A1, AKR7A3, DPYD, ZNF518A, FEZ1, DMXL1, CNPY3, LOXL1, CDH11, RUFY3, TSPAN15, CD99, CXCL10, SNX10, PLXNB2, PTN, MAPK8IP3, ERLIN2, KRAS, BEX1, CALCA,
IL7R, P2RX1, ITGAE, RGS16, IL2RB, ZFPM2, INHBA, GEM, PPP2R1B, HSD17B12, COL6A3, CCN3, KDM6A, BTBD2, LEF1, CES1, ITGA8, MARCKSL1, DPYSL2, CBR4, LAT2, DICER1, CCNA2, THAP12, PKN2,
SLC19A2, FABP4, CPVL, ZSCAN18, SLIT2, TES, PWWP3A, MMP1, ADIRF, FAAH, BRD4, EVI5, SUCO, PSMF1, OSBPL8, PTP4A3, MXRA5, CD46, C11orf71, MZB1, ANAPC2, CAPN1, COL11A1, MAN2C1
